LGR5 knockdown 96h HCC515
Homo sapiens, Enrichr library L1000 Kinase and GPCR Perturbations

Set type: genes differentially expressed after knockdown, knockout, mutation or overexpression of the named gene
Resource: https://clue.io/

Up-regulated or higher (300):
GTF3C3, DIAPH3, IK, UCK2, SLC18A3, COQ7, GPR6, MYH15, PKD1P1, CCDC92, LIG3, ARL3, FKBP4, TNNI3K, HGC6.3, SLC2A9, RPS4X, LPO, PLA2G10, GID4, AGFG1, AAMP, RECQL4, PRPF38B, THG1L,
HIC2, OR10C1, FOXD3, KIAA0087, LOC81691, TUBB6, MAP3K13, CDC7, FSCN2, RPL13, NDST1, SLC27A5, UFSP2, RPL23A, ZSCAN2, CCDC70, GPR4, SARDH, HRAS, ZYX, ABL1, INSIG1, H2AX, EPB41L5, TUFT1,
HES2, SLC7A2, TMED10, ASB7, COL1A1, GIPR, IBTK, GAMT, SOAT1, ZMYM3, BLTP1, MIA2, GNA11, NFKB2, LIPA, SMARCA2, DOK4, SF3B2, COPS2, CLBA1, IARS1, ATF6B, SPRYD7, ANXA11, RPS24,
PLPPR2, SAP30, EGLN2, LDLRAD4, STX2, MUC7, LAMC3, HSPB1, BTC, BCKDK, CD101, NME5, DUSP14, GREB1, SLC25A17, CYP2B6, TRMT44, SCAMP4, PTENP1, CEP43, SLC26A3, KCNK15, SPEF1, ZDHHC6, CEP152,
PCSK6, RAD51, MAEA, SPIDR, SLC10A3, HEPH, ASIC3, NKX2-5, FASTKD4, HRH2, ACTB, LY6G6E, ETV3, RPS13, MBOAT7, RBCK1, MGC2752, UBAP2L, CHP2, BIRC5, AKR1A1, RPS18, TBC1D12, CACNB4, STARD13,
F8, RPL41, GOT2, AFF4, RAB8B, GLP2R, ACACA, ARID1A, MYBBP1A, MYT1, PSEN1, KLHL36, DNAJC1, HS3ST3B1, KANK3, RPS10, SLC12A1, PITPNA, CIITA, MRPS34, FN3K, CALD1, GRTP1, CHIA, MAP3K6,
CSRP2, RPLP0, FUS, MRPL46, WDR25, GPR39, SLC12A4, HTR7P1, CDO1, PPARA, RPS19, SMAD4, EEF1A1, ARHGAP26, ACSBG1, POLL, ABO, GSN-AS1, CCNO, P3H1, SLC9A3, RPL32, WFDC8, CLCN2, RANBP17,
TPM2, RGS7, ADGRL4, USP22, PRKRA, UBE2K, TNFAIP1, AXIN1, COL17A1, MGAT4A, ZNHIT2, CYRIA, IRGC, MRPS18B, RBM42, SSRP1, POT1, GNB5, GHITM, UBN1, ATP2A2, SCRG1, LRRC42, AFAP1, RBMS2,
AP2S1, ZNF629, NXPE4, TBL1X, RPS12, PALLD, COLQ, RAPGEFL1, EIF3M, PDZRN4, MEX3D, ZFR2, TGFB3, TAC3, PIERCE1, FDFT1, TAF4, CMKLR2, ACHE, PRPS1, POLDIP2, HSD17B7, CTBP2, HPS4, TBC1D10B,
PTOV1, HPS6, FAM204A, KLF17P1, TRPC4, FHIT, IL12RB1, GPC1, AKAP4, SPA17, NFATC2IP, PSME2, PRKACB, TBC1D9, EIF1, NR2F6, NHP2, SF3B3, ACSL4, LRRC23, UQCRC2, STK25, NOX1, TNRC6B, MLL4,
XIAP, ZPR1, CASP5, RPL7A, DOCK5, RPL21, ASCL2, HLA-DRB4, MARK4, ZNF234, BICRA, PSMA6, CHD4, ADGRV1, EPYC, DNASE2B, VPS35, PPP2R2B, APC2, SPATA1, TEX14, LIME1, SCAMP1, ELSPBP1, PRKAB2,
FHL5, PTEN, NCBP1, CACNB2, TEC, GORASP2, PRRC2A, FAM193A, RPL30, TBR1, NOTCH1, MARCHF5, DEXI, TFDP3, GOT1, BCAT2, HNRNPUL1, CLN6, ENTREP3, ST8SIA4, TCP1, HAND1, TNXB, AGAP2, OTUD7B

Down-regulated or lower (300):
PVRIG, GPR45, WIPF1, PACSIN3, GOLM1, MB, LRP10, SMUG1, OR7C2, MANBA, MEAK7, PLPPR4, CROCC, FBLN2, THEMIS2, PIM2, DCX, ITFG2, THOC1, PAFAH2, GTPBP3, ZNF365, ST8SIA5, CKMT2, C22orf31,
TSC22D4, MECP2, TEDC2, MYG1, SOAT2, LSM14A, TMEFF1, ZNF205-AS1, KLK2, PDGFRA, CRYGC, TUBBP5, FAM66D, CARD10, PHLDA1, PRKCG, KDM4C, IL11, PATZ1, IDS, ALK, KIR2DL1, TIA1, WDR77, APOL2,
SHC3, TAF5L, CAPZB, SLC25A20, INCENP, GABRG3, RSRC2, SMG6, CD44, GPR12, FLJ20712, TNNC2, ANAPC2, GJA8, NCDN, LRRC36, CRYGA, STXBP2, LOC100507009, SGK2, SHOX, ZNF324, EIF4G2, SUMO2, ERP44,
VIL1, SIRT2, NOS1AP, MAPK13, SBF1, TRIM38, LTC4S, RNF2, IDUA, FGF1, ZNF609, GPR173, ATF5, GPN2, PART1, YIPF1, TCAP, INPP5B, TMEM212, SLC5A4, WASHC4, LOC440792, TEX13B, AKAP1, ILKAP,
GZMA, FRK, BTG3, C1orf216, ZNF253, IL1RAPL1, RGS14, ANXA2, DENND6B, GCK, ATXN1, DUSP26, OR3A3, OR12D2, PTPRCAP, MTNR1B, GML, PKIA, RAB8A, RERGL, POU5F1P4, NR1I3, CBY1, TNFRSF8, IFNA21,
LIPC, UXT, PLEKHM1, PPFIBP1, DNMT3A, CRCP, EXOC7, B3GAT1, BATF, SLC66A3, GRM6, CEND1, LZTS1, MC1R, H4C2, C10orf88, CCNP, AP1B1, KCNC2, EPHA1, ZNF44, FRY, EPN2, LINC00474, GRIA4,
P2RX2, TBC1D2B, DICER1, SH3BP1, BLCAP, AGXT, ATAD2B, KRT75, OR2H1, MAGED2, STX1A, PSMD14, GTF2A2, TECPR2, APOL5, SNRNP40, CAPN2, QRICH1, NEU2, SURF2, SEC61B, ZNF562, MRTFB, GDNF, PYGM,
RASL12, TIPRL, ZNF212, ARHGEF38, PWP1, COL21A1, EPM2A, MED9, PRPF18, ZNF268, SH2D1A, RUBCN, ATP6AP2, LRRC37BP1, LOC100129250, LOC647070, ARAF, ZNF124, MYCNOS, POPDC3, PLA2G2E, CSK, TUBB1, CDX4, RTN1,
TBC1D22A, RFPL3, HTR1F, DGCR5, GPATCH4, WDR59, MAP3K5, DGKQ, AAK1, HUNK, BIK, NPY6RP, UMPS, CHRD, KCNC3, LAT2, ATG12, CLNS1A, CCR1, MPIG6B, SKP1, GPN1, SPTLC3, MGAT5, SREK1,
ZNF8, TTC9, EPHA5, POLR2J, TRDN, MIA3, PLEKHA8P1, MORC3, RNF113A, LPXN, LYZL6, PHF1, ARHGAP1, XKR8, SH3BGRL3, CHCHD3, MYH2, ACADSB, SCN9A, CACNA1A, DCAF1, SORBS2, RESF1, MASP2, KRTAP5-9,
SLC15A1, SH3GL2, TUBB2B, BMP10, HSPBAP1, ZNF391, SOCS1, PDIA4, CHRNA6, EIF5A2, PAK5, FOXH1, ADAM22, LINC00574, LLPH, IFT38, KXD1, IKBKE, RAB38, NOL7, NDUFS6, POLM, RPGRIP1, AVPR1A, PLPPR1,
LINC00260, NR5A1, BEAN1, TAOK3, INPP1, PARD6B, CACNG1, RRM2, IMPA1, ESF1, KRT19P2, HHIPL2, LIMA1, TESK2, BBLN, GABPB1, DNASE1L1, ABCD4, RGS10, IL21R, BMP8B, LOC100131532, MAFF, ZNF276, CUL4B
